CPC012 ASC 24H-bas 00535043-10.0
Homo sapiens, Enrichr library LINCS L1000 Chem Pert

Set type: genes differentially expressed after treatment with a drug or compound
Resource: https://clue.io/

Up-regulated or higher (47):
- ABI2 (abl interactor 2)
- ATP6V0A1 (ATPase H+ transporting V0 subunit a1)
- ATP6V1C1 (ATPase H+ transporting V1 subunit C1)
- B9D2 (B9 domain containing 2)
- BIN3-IT1 (BIN3 intronic transcript 1)
- CAD (carbamoyl-phosphate synthetase 2, aspartate transcarbamylase, and dihydroorotase)
- CBX3 (chromobox 3)
- CDK4 (cyclin dependent kinase 4)
- CEP72 (centrosomal protein 72)
- CRELD2 (CRELD disulfide isomerase 2)
- CRISP3 (cysteine rich secretory protein 3)
- CXCR4 (C-X-C motif chemokine receptor 4)
- CYSLTR2 (cysteinyl leukotriene receptor 2)
- DNAJB2 (DnaJ heat shock protein family (Hsp40) member B2)
- DSG2 (desmoglein 2)
- DTNA (dystrobrevin alpha)
- FZR1 (fizzy and cell division cycle 20 related 1)
- HAVCR1 (hepatitis A virus cellular receptor 1)
- HS3ST1 (heparan sulfate-glucosamine 3-sulfotransferase 1)
- HSPG2 (heparan sulfate proteoglycan 2)
- HUS1 (HUS1 checkpoint clamp component)
- ID4 (inhibitor of DNA binding 4)
- IER3IP1 (immediate early response 3 interacting protein 1)
- IGHM (immunoglobulin heavy constant mu)
- IL12A (interleukin 12A)
- ILF2 (interleukin enhancer binding factor 2)
- IPO7 (importin 7)
- ITGA4 (integrin subunit alpha 4)
- ITGB5 (integrin subunit beta 5)
- ITGB6 (integrin subunit beta 6)
- KCNJ16 (potassium inwardly rectifying channel subfamily J member 16)
- KIAA0753 (KIAA0753)
- KLF9 (KLF transcription factor 9)
- KLHL26 (kelch like family member 26)
- LPCAT4 (lysophosphatidylcholine acyltransferase 4)
- NR4A3 (nuclear receptor subfamily 4 group A member 3)
- NTRK2 (neurotrophic receptor tyrosine kinase 2)
- PPFIBP1 (PPFIB scaffold protein 1)
- PPP2R5B (protein phosphatase 2 regulatory subunit B'beta)
- RPL39L (ribosomal protein L39 like)
- SMC1A (structural maintenance of chromosomes 1A)
- ST8SIA3 (ST8 alpha-N-acetyl-neuraminide alpha-2,8-sialyltransferase 3)
- STK10 (serine/threonine kinase 10)
- SYTL2 (synaptotagmin like 2)
- TRMT11 (tRNA methyltransferase 11)
- YME1L1 (YME1 like 1 ATPase)
- ZKSCAN5 (zinc finger with KRAB and SCAN domains 5)

Down-regulated or lower (56):
- ADCY2 (adenylate cyclase 2)
- AKT1 (AKT serine/threonine kinase 1)
- AMIGO2 (adhesion molecule with Ig like domain 2)
- ANKRD36BP2 (ankyrin repeat domain 36B pseudogene 2)
- AP3D1 (adaptor related protein complex 3 subunit delta 1)
- APOC4 (apolipoprotein C4)
- APOL5 (apolipoprotein L5)
- ARHGAP25 (Rho GTPase activating protein 25)
- ASAH1 (N-acylsphingosine amidohydrolase 1)
- ASGR2 (asialoglycoprotein receptor 2)
- ASH1L (ASH1 like histone lysine methyltransferase)
- BAD (BCL2 associated agonist of cell death)
- BCR (BCR activator of RhoGEF and GTPase)
- BLNK (B cell linker)
- BLOC1S1 (biogenesis of lysosomal organelles complex 1 subunit 1)
- BRCA2 (BRCA2 DNA repair associated)
- BRD4 (bromodomain containing 4)
- BUB1 (BUB1 mitotic checkpoint serine/threonine kinase)
- CABIN1 (calcineurin binding protein 1)
- CD69 (CD69 molecule)
- CDC27 (cell division cycle 27)
- CENPS (centromere protein S)
- CEP97 (centrosomal protein 97)
- CHD3 (chromodomain helicase DNA binding protein 3)
- CHD7 (chromodomain helicase DNA binding protein 7)
- CHN2 (chimerin 2)
- CIB2 (calcium and integrin binding family member 2)
- CYP1A1 (cytochrome P450 family 1 subfamily A member 1)
- DCUN1D4 (defective in cullin neddylation 1 domain containing 4)
- DSP (desmoplakin)
- EIF3M (eukaryotic translation initiation factor 3 subunit M)
- ELK4 (ETS transcription factor ELK4)
- ESRRA (estrogen related receptor alpha)
- FAM149B1 (family with sequence similarity 149 member B1)
- FEV (FEV transcription factor, ETS family member)
- HADHB (hydroxyacyl-CoA dehydrogenase trifunctional multienzyme complex subunit beta)
- HCG4 (HLA complex group 4)
- HERC6 (HECT and RLD domain containing E3 ubiquitin protein ligase family member 6)
- HESX1 (HESX homeobox 1)
- KPLCE (KPRP N-terminal and LCE C-terminal like protein)
- LINC00588 (long independently transcribed non-coding RNA 588)
- MYL9 (myosin light chain 9)
- NR2F6 (nuclear receptor subfamily 2 group F member 6)
- NTRK2 (neurotrophic receptor tyrosine kinase 2)
- PAGR1 (PAXIP1 associated glutamate rich protein 1)
- PNLIPRP2 (pancreatic lipase related protein 2 (gene/pseudogene))
- PPP1R7 (protein phosphatase 1 regulatory subunit 7)
- RARB (retinoic acid receptor beta)
- RETREG2 (reticulophagy regulator family member 2)
- RNH1 (ribonuclease/angiogenin inhibitor 1)
- RSU1 (Ras suppressor protein 1)
- STAT5B (signal transducer and activator of transcription 5B)
- THAP11 (THAP domain containing 11)
- TIMM17B (translocase of inner mitochondrial membrane 17B)
- USP14 (ubiquitin specific peptidase 14)
- YJU2 (YJU2 splicing factor homolog)
